Gene set: tanespimycin-428
Species: Homo sapiens
Database: Harmonizome dataset CMAP Signatures of Differentially Expressed Genes for Small Molecules
Set type: small molecule perturbation
Association: gene-small molecule associations by differential expression of gene following small molecule perturbation
Measurement: gene expression by microarray

Increased expression (98):
A4GNT, ADORA2B, ARRB2, ATP8B2, C1D, C6orf62, CA1, CACYBP, CADM3, CD44, CHORDC1, CLUHP3, CORT, DCAF8, DDIT4, DENND5A, DNAJA1, DNAJB1, DOK5, DUSP3, EHBP1L1, EID1, EIF2AK3, ELOB, ELOC,
ENOX2, ENTPD6, FNDC3A, FURIN, GABPB1, GULP1, HERPUD1, HLA-E, HLA-G, HSP90B1, HSPA13, HSPA1A, HSPA4L, HSPA5, HSPA6, HSPH1, HTR1B, ICA1, IDH3G, IDUA, JOSD1, MED13L, MFAP2, MICB, MLLT11,
MRC2, MRPS31, MYT1, N4BP2L2, NDC80, NFIB, NIPBL, NUCB2, P4HA2, PAPOLA, PI4KB, PIK3IP1, PNPLA6, PPP1R8, PSPH, RAB3GAP2, RBM26, RETREG1, RNGTT, RPS11, RPS2, RRAS, RRBP1, SDF2L1, SEC22B,
SEC23A, SEC23B, SERPINH1, SFTPC, SHC1, SHTN1, SLC1A4, SLC7A11, SNAP23, SSR1, SUPT6H, TBXT, TMED5, TMED7, TRAFD1, TUBB2A, VPS33B, XPNPEP1, YIPF6, YLPM1, YWHAQ, ZNF117, ZNF165

Decreased expression (98):
- POLG2 (DNA polymerase gamma 2, accessory subunit)
- KCNJ14 (potassium inwardly rectifying channel subfamily J member 14)
- ZNF747 (zinc finger protein 747)
- HOXA4 (homeobox A4)
- LOC642236
- ACSBG2 (acyl-CoA synthetase bubblegum family member 2)
- CCZ1 (CCZ1 vacuolar protein trafficking and biogenesis associated)
- MCHR1 (melanin concentrating hormone receptor 1)
- SLC26A10P (solute carrier family 26 member 10, pseudogene)
- SLC5A1 (solute carrier family 5 member 1)
- QTRT1 (queuine tRNA-ribosyltransferase catalytic subunit 1)
- AGPAT3 (1-acylglycerol-3-phosphate O-acyltransferase 3)
- ARHGEF28 (Rho guanine nucleotide exchange factor 28)
- ARRB1 (arrestin beta 1)
- MYBL2 (MYB proto-oncogene like 2)
- MYC (MYC proto-oncogene, bHLH transcription factor)
- NUP93 (nucleoporin 93)
- ADAM23 (ADAM metallopeptidase domain 23)
- RELB (RELB proto-oncogene, NF-kB subunit)
- NXPH3 (neurexophilin 3)
- TEFM (transcription elongation factor, mitochondrial)
- RDH8 (retinol dehydrogenase 8)
- CNNM4 (cyclin and CBS domain divalent metal cation transport mediator 4)
- ZFP36L2 (ZFP36 like 2 zinc finger CCCH-type)
- REEP4 (receptor accessory protein 4)
- POU4F2 (POU class 4 homeobox 2)
- MAPK3 (mitogen-activated protein kinase 3)
- KIAA0509
- CSAD (cysteine sulfinic acid decarboxylase)
- ADAM15 (ADAM metallopeptidase domain 15)
- NFKBIA (NFKB inhibitor alpha)
- C1orf35 (chromosome 1 open reading frame 35)
- PLCXD1 (phosphatidylinositol specific phospholipase C X domain containing 1)
- PDP1 (pyruvate dehydrogenase phosphatase catalytic subunit 1)
- PRKCD (protein kinase C delta)
- CEACAM4 (CEA cell adhesion molecule 4)
- MMP3 (matrix metallopeptidase 3)
- CD82 (CD82 molecule)
- MNX1 (motor neuron and pancreas homeobox 1)
- CLXN (calaxin)
- MVD (mevalonate diphosphate decarboxylase)
- JUNB (JunB proto-oncogene, AP-1 transcription factor subunit)
- NMNAT2 (nicotinamide nucleotide adenylyltransferase 2)
- TUT7 (terminal uridylyl transferase 7)
- EPHA4 (EPH receptor A4)
- MAN2C1 (mannosidase alpha class 2C member 1)
- SLC25A28 (solute carrier family 25 member 28)
- HS1BP3 (HCLS1 binding protein 3)
- TSNAXIP1 (translin associated factor X interacting protein 1)
- PGCKA1 (PDCD10 and GCKIII kinases associated 1)
- PCDHB6 (protocadherin beta 6)
- GPRIN2 (G protein regulated inducer of neurite outgrowth 2)
- MC1R (melanocortin 1 receptor)
- GPA33 (glycoprotein A33)
- CHRM4 (cholinergic receptor muscarinic 4)
- SCIN (scinderin)
- CLEC10A (C-type lectin domain containing 10A)
- DSCAM (DS cell adhesion molecule)
- TMPRSS5 (transmembrane serine protease 5)
- LGALS13 (galectin 13)
- ERN2 (endoplasmic reticulum to nucleus signaling 2)
- CEP70 (centrosomal protein 70)
- FJX1 (four-jointed box kinase 1)
- RHOH (ras homolog family member H)
- NOL6 (nucleolar protein 6)
- CFAP70 (cilia and flagella associated protein 70)
- IER2 (immediate early response 2)
- TRAV8-3 (T cell receptor alpha variable 8-3)
- RAD54L (RAD54 like)
- GRIN2A (glutamate ionotropic receptor NMDA type subunit 2A)
- SYTL2 (synaptotagmin like 2)
- ID1 (inhibitor of DNA binding 1)
- PAGR1 (PAXIP1 associated glutamate rich protein 1)
- CA5A (carbonic anhydrase 5A)
- CLDN7 (claudin 7)
- CHRNA9 (cholinergic receptor nicotinic alpha 9 subunit)
- PKIG (cAMP-dependent protein kinase inhibitor gamma)
- CA7 (carbonic anhydrase 7)
- BICDL1 (BICD family like cargo adaptor 1)
- RPS4Y1 (ribosomal protein S4 Y-linked 1)
- ELP3 (elongator acetyltransferase complex subunit 3)
- LENEP (lens epithelial protein)
- BAHD1 (bromo adjacent homology domain containing 1)
- ADAMTSL4 (ADAMTS like 4)
- PTPRT (protein tyrosine phosphatase receptor type T)
- AKR1B1 (aldo-keto reductase family 1 member B)
- TFRC (transferrin receptor)
- EGLN1 (egl-9 family hypoxia inducible factor 1)
- TPST2 (tyrosylprotein sulfotransferase 2)
- GRWD1 (glutamate rich WD repeat containing 1)
- KLF15 (KLF transcription factor 15)
- WDR46 (WD repeat domain 46)
- DCAF16 (DDB1 and CUL4 associated factor 16)
- GPRC5C (G protein-coupled receptor class C group 5 member C)
- IFNA10 (interferon alpha 10)
- NALF2 (NALCN channel auxiliary factor 2)
- VPS39 (VPS39 subunit of HOPS complex)
- EXD3 (exonuclease 3'-5' domain containing 3)
